Gene set: ERAL1
Species: Homo sapiens
Database: Harmonizome dataset CM4AI KOLF21J CRISPRi Gene Perturbation Atlas
Description: Era-like 12S mitochondrial rRNA chaperone 1.  (NCBI Entrez Gene Database, 26284)
Set type: gene perturbation
Association: gene-gene perturbation associations by differential expression of gene A following perturbation of gene B
Measurement: gene expression by RNA-seq

Increased expression (229):
WEE2, PGAM4, PGBDF, CASP4, DDN, UMOD, OR2J3, DSG3, HSD3B7, SULT1A4, NANOS2, KLRK1, GNLY, TMPRSS11D, CD5, LRRD1, CLEC12A, FGF21, ASB15, SLC6A1, USP26, KNG1, LRG1, CIITA, PBOV1,
ITIH2, RNASE9, PRSS21, ZC2HC1B, IL17B, CEACAM21, OPN1SW, MMEL1, SDSL, CRYAA, ETV2, CPLX4, REN, UBE2U, TRPV6, TNFRSF4, MS4A18, LCN12, TAS2R19, MYO1A, HORMAD1, TTC36, LOC124901872, OTOR, SPATA31C2,
PLCZ1, SLC2A9, ABCC12, TMPRSS4, CYLC2, WNT16, LY6K, MYH6, VGLL2, PROP1, COXFA4L2, SPMAP2L, TBC1D3I, SPAAR, H3C14, H3C3, CBY2, GBP4, C3AR1, ARMCX5-GPRASP2, SELL, GATA2, PRRT4, TLR1, OR2AT4,
GOLGA6L4, C4orf17, OAS2, PCDHA7, COX7A1, RLBP1, CFAP45, C1QL3, MYOG, CSAG3, CCDC42, DLK2, FRK, FGFBP2, PGLYRP2, MS4A13, GSC, NPFF, TAS2R5, GOLGA6D, SLC17A8, NLRC3, ANKRD53, ETNPPL, SUPT20HL2,
UBXN10, LHX3, GRIN1, MR1, HMGB4, IGF2R, RSAD2, SLC25A34, IL9R, EFCAB9, WFDC1, KLF2, C11orf16, DPRX, COX6A2, RRH, C11orf91, RAB40AL, ADGRA1, DQX1, MUC7, ITGA11, GPR12, NKX6-3, GAL3ST2,
DEFB135, SLC17A3, STMND1, ACKR3, SLITRK1, GOLGA8N, GOLGA8Q, SIDT1, POTEJ, CHRM1, ART1, RNF224, WFDC10A, AQP1, C22orf31, SFTA2, RPA4, CABP7, C10orf120, POU4F3, PLA2G2C, HPGDS, ERMN, CPZ, RORC,
HSPB9, WNT4, ANKRD62, SPINK9, DMTN, PRTG, TMEM171, RXFP1, HELZ2, NFYA, MOB4, SAPCD2, C1orf216, MYO1H, TOX3, ARSK, ETFDH, MACROD2, FKBP11, EIF1, MYCN, UBP1, RAB3B, SLC38A5, RAB3GAP2,
SLC9A5, ARFGAP1, BNIP3, CLINT1, BICRA, BRDT, GALNT9, GFRA3, TERB1, ZC3H6, FLVCR1, SLC16A3, GBA3, CERKL, SPOUT1, KLHL6, PGR, RPL5, B9D2, NT5DC1, CALD1, ERLEC1, CAGE1, FGD3, DPYSL5,
COL4A3, DCDC2C, SELENOI, ZIC3, LIX1L, RPS25, FBXO10, PKD2, ABHD5, LTA4H, SERP2, UBN1, GLUL, KNOP1, MSH5, RPL4, SLC13A4, CALHM6, CNTNAP1, VMA12, THRA, ZNF766, MMADHC, SNX8, PLEKHF2,
ZNF573, MPDU1, SHISA2, CCDC18

Decreased expression (105):
C17orf113, TNS4, MROH6, PHYHIPL, NPIPA7, HEPHL1, KLLN, CHRNA10, KRTAP13-4, LPA, MST1, DTD2, ACSM1, VSTM2L, GIP, MAP3K4-AS1, MINDY4B, CHCT1, ALKAL1, MYH2, XKR3, C4orf50, METTL6, IZUMO1, ERAS,
FPR1, SCARA5, TAOK2, FCN3, OR56A3, KIFC2, SLCO2B1, CRTAC1, LRRC26, BTNL8, BTNL9, ISL1, TUBA4B, RBM24, IL18, TRIM54, SUN2, PIGQ, RCC1, SLC35D2, SULF2, VRK3, GANAB, GDF5, CPSF7,
ITPA, CCNB1, SRSF3, LRRC8C, ALPK3, ZNF611, ZBTB49, PIANP, ACVR1C, CYP4X1, ECE2, OR2A42, CLC, SBK2, TNFSF9, NPSR1, SUSD2, LRRC19, GPRASP1, CARHSP1, GABBR2, UPK1B, LINC02560, MGARP, ELAPOR2,
IGFBP5, HSPA14, DDX39A, NIPSNAP3B, CST6, MYCBP, DENND2B, IQCC, LIMD1, DHCR7, ODAD4, MRPL44, PF4, NOTCH4, DEGS2, SPATA45, ADCY10, PDCD6, KCTD7, TXNIP, HNRNPU, RND2, MAP2, MFAP2, CLSPN,
TPH2, PLPBP, RHBDF1, SLC27A4, LYPD6
